Organism: Homo sapiens
Source: CM4AI KOLF21J CRISPRi Gene Perturbation Atlas, Harmonizome

Up-regulated genes (279):
A1CF, ABCC3, ACAN, ACKR3, ACTL10, ACTL7A, ACTL8, ADAMTS4, ADGRG1, AGBL1, AKR1C2, ALDH1A2, ANAPC10, ANGPTL8, ANKRD55, APLN, ARFGEF2, ARHGAP30, ASIC1, ATOH8, ATP13A2, AZU1, BATF2, BLOC1S3, BOP1,
BRD1, BSCL2, C11orf42, C5orf46, C7orf57, CABS1, CACNA1F, CACNG1, CAP2, CATIP, CCDC154, CCDC159, CCDC27, CCR10, CCR3, CD109, CD8B, CHRDL2, CIMAP1B, CKAP4, CLRN1, CMPK2, CNGB3, CNTN2, COX4I2,
COX6B2, COX7A1, COX7B2, COXFA4L3, CPLANE2, CPN2, CRNKL1, CST4, CTDSPL, CTSS, CTXND1, CXCL13, CXCL2, CYSRT1, DCAF4L1, DHRS12, DNAI1, DNAJC5G, DNASE1L2, DPF3, DYSF, EBI3, EDDM3B, ESR1, EXOC6B,
FAM180B, FAM222A, FAM229A, FAM9B, FBXL17, FGFBP1, FKBP6, FLRT3, FOLR1, FPR3, FSIP2, GAB3, GALP, GGT6, GJB3, GLB1L2, GLIPR1L2, GLUD2, GOLGA6L4, GOLGA8H, GPR22, GRM6, GRXCR1, GSTT2, H1-6,
H1-7, H2BK1, H3-4, HCRTR1, HIC1, HIGD1C, HIVEP2, HORMAD1, HPCAL4, HSD3B2, IDI2, IGFL4, INTS9, IQCN, ITGAE, KCNE4, KCNK7, KCNQ4, KCNS1, KIF12, KIF4B, KLHDC8A, KLK5, KLRD1, KLRK1,
LAIR1, LMOD2, LRRC10B, LRRTM2, LST1, LY6G6D, MAMLD1, MAP1LC3C, MAP3K20, MED22, MEOX1, MIF, MISP, MROH2A, MS4A13, MS4A15, MT1E, MUC22, MYF6, MYOM3, MYPN, MYZAP, NAA25, NAV1, NBPF14,
NDRG4, NHLRC4, NICOL1, NOBOX, NOG, NOP58, NOXA1, NPFFR2, NPIPA5, NPNT, NR1I3, NSD2, NXPE1, NXPH3, NXPH4, NYAP2, NYX, OR56A4, OTOP1, PCDHA5, PCDHB4, PCDHGA12, PCDHGB7, PDCL2, PDYN,
PEX14, PIWIL2, PIWIL4, PKP1, PLCXD3, PLEKHG7, PMS1, POMT1, PRAM1, PRB1, PRDM7, PRKCQ, PRSS36, PRSS37, PTGER1, PTGS1, PVRIG, RAB19, RASGRP4, RBM46, RGS8, RHBG, RHEX, RIT1, RNF38,
RRAD, RTBDN, RTP1, S100Z, SAA2, SAPCD1, SAT1, SDSL, SERPINI2, SGK1, SIGLEC7, SLC15A5, SLC17A8, SLC22A13, SLC22A14, SLC26A11, SLC26A8, SLC49A4, SLC6A13, SLCO1C1, SLX1B, SMIM41, SPACA7, SPATA12, SPATA3,
SPMAP1, SPON2, SRRM5, STPG3, SULT1A2, SYT5, TAS2R1, TAS2R31, TAS2R46, TAS2R5, TBATA, TBX10, TBX22, TCAIM, TCEAL4, TCN1, TDRD7, TESK1, TEX38, TEX53, TGM2, TGM6, TIGIT, TMEM190, TMEM245,
TMEM272, TMEM86A, TMOD1, TMPRSS11A, TMPRSS7, TRPC5OS, TRPV2, TSLIG2, TTC27, UBA7, UBAC2, UBE2L5, UGGT2, UGT1A8, VIT, VSTM2L, WDR83, WNK4, ZBED6, ZC3H11D, ZC3H12D, ZFP92, ZKSCAN1, ZNF326, ZNF441,
ZNF525, ZNF671, ZNF862, ZNRD2

Silenced gene: C14orf93
